Organism: Homo sapiens
Source: Enrichr library LINCS L1000 Chem Pert Consensus Sigs
Set type: genes differentially expressed after treatment with a drug or compound
Resource: https://maayanlab.cloud/sigcom-lincs/#/Download

Up-regulated or higher (248):
EIF5A, FAM13A, SELENOP, CTSV, AREG, SLBP, TACC3, GRB7, DPYSL3, FAM111A, PCCB, DMXL2, NPIPB3, EXOSC4, PITPNB, EHD3, PHYH, WT1, EPN2, ANKRD11, CASP2, SMS, PVALB, GUCY1A1, TLR5,
TCFL5, TPGS2, UBQLN4, MSLN, GINS1, RNASE2, CYP4B1, CD9, CISD1, CBX6, MPO, EPCAM, E2F2, FAR2, P4HTM, NPY1R, GRIA2, KCNK3, SPINK1, KPNA2, MAP1A, NAP1L3, ECM1, NUDC, GALNT11,
RRS1, COLGALT1, POLD2, PCSK1, ZWINT, TUBB6, CCNF, TBXA2R, SCARB2, SQOR, ID1, GNAQ, UCK2, PFN2, FCN3, ATP8B1, UBE2C, EREG, AHCY, JAG1, APOA2, TPPP3, SOX17, TAGLN2, GTF2H3,
STUB1, FKBP14, ANXA1, SERPINA1, POLD1, ORC6, TIAM1, PRR11, F13A1, ZBTB16, RGCC, PRKCQ, CCNA2, SKA1, MAGEA12, UPK1B, ZNF160, UBA6, ADD3, RIPK2, ARHGAP29, NDN, DIP2A, ACOT7, TUBB,
CDH5, NF2, ADAM28, ARHGEF40, RGS5, RNASE3, MECOM, NCAPH, EFHC1, RRM2, SH3YL1, CAV2, HACD2, MBP, UBE2G2, RPP38, ERG, PALMD, TP53I3, CAV1, PWP2, STXBP2, FERMT1, CTSG, EXO1,
GPM6B, LRRFIP1, SPRR3, KPNA6, AKAP7, PGBD5, FBXL12, LEFTY1, TREM1, KLHL2, XRCC2, TAL1, TPX2, CLC, ITGB1BP1, LRRC17, VWF, PRSS21, RPS4Y1, USP46, FBXO11, AGTR1, TOB1, PLK1, MAGEA10,
BRCA1, CKB, PER1, NCAPG, CDC45, EML1, DEFB1, DDX21, CSF1R, ASPH, ELANE, TNNT1, ZNF652, TNNC1, GINS4, CLDN7, GRK2, HHEX, IQCK, ZFP36L2, CHN1, FBXW12, DKK1, CXCL2, TOX,
SLC3A1, CNDP2, FGFR3, ZNF721, AKIRIN1, APOBEC3B, CHP1, COL5A2, LDHB, CDK1, FZD5, SPON2, GPRC5B, RPA3, MYH10, PLS3, ZNF611, RPS26, VSIG4, ERAP2, C2CD5, BPHL, PITRM1, CLEC11A, TEK,
GDE1, CYFIP2, MAF, PIAS2, APOL2, CPNE1, CLDN1, FKBP5, TMT1A, CDC25B, ALOX5, MAGEA3, TDO2, UCP2, CD4, CAST, IKZF1, ME2, UQCRC2, NEFM, AFP, PELI1, MAGEA6, RBBP7, COL4A3,
PODXL, AZU1, OBSL1, PSMG1, COQ8A, RAD51AP1, GNAS, MYL9, CCP110, CCNB2, CDCA3, HAUS2, PLAUR, LAMB1, MEIS1, FANCI, MCL1, TLR4, EEF1A2, LYL1, EDNRA, UBE2E3, HNRNPAB

Down-regulated or lower (245):
SLAMF1, HMOX1, SLC39A8, TGFBR3, CD48, INHBA, TENM1, RRAS2, LY96, DPP4, POR, IRF9, STOM, KDM3A, LAT2, MT1E, CA2, HSPA2, PNOC, PITPNC1, THBS2, SPON1, NKG7, FTL, CDK6,
ARID4B, EMC3, CDC42EP3, GZMA, GPC4, CCL5, ROBO1, TNFRSF17, SLC12A8, IFITM3, ZNF586, MTERF3, NDST1, UBE2J1, MDFIC, ADAMTS5, ARL8B, HSD17B6, MX1, LST1, APOD, IFIT3, IFIT1, DMBT1, GPR137B,
MMP12, LRIF1, RSAD2, FKBP11, SLC38A1, FGFR1, SEC24A, C1S, GPR18, SLC7A11, GSDMB, ABLIM1, IGFBP4, NSMF, DRAM1, PLAC8, INSIG1, JCHAIN, KRT7, LAPTM4B, IFIT5, TGM2, EDN3, NPC1, TMEM41B,
DDIT4, CXCL10, PTGIS, SERPINB4, GSDME, NQO1, ANKRD28, ATP9A, KYNU, OAS2, TMEM123, OXTR, EMP3, IL15, ANKRD27, RIPOR2, TNFSF10, SERPINE2, LCK, SFRP4, SMAD7, GNLY, RFNG, CD52, CXCL12,
GAS6, CCL8, WIPF1, LRP10, DNAJB9, TMEM258, KRT23, IFITM1, GALNT6, MT1F, OGFOD3, SLAMF7, TRIB2, PLXNC1, COX6A1, AKAP12, KRT6A, TPD52L1, TXN, SERPINF1, CCL4, PDZK1IP1, GALNT7, PLIN2, FAP,
TMC5, RUNX3, NT5E, CASP10, TRAT1, HERC5, SOX9, LTB, GCNT3, DUSP5, IFI6, LXN, NUCB1, HLA-B, ACP5, MAPK13, SERPINB3, TIMP3, XYLT1, ACAD8, RASGRP1, IFI44L, SYNJ2, CEP57, DNAJA3,
MT1H, HOXC10, COL6A3, COLEC12, TNC, GRAMD2B, POU2AF1, MT1HL1, CEMIP, IRF8, TMEM147, CCR2, LIMA1, PGAM1, NSG1, CRYAB, EPS8, IL2RB, IFITM2, MED24, DIPK1A, P4HA1, PTGES, MT1M, CLEC2B,
COMP, PDGFD, UGCG, ZEB1, BAG2, KAZN, ADM, STK10, OLFM4, CA12, CHI3L1, MAD1L1, DHRS3, PGGHG, LPAR6, FOXN3, MUC4, SRC, IFRD2, TPP1, AZGP1, SUPV3L1, GALNT10, IDO1, MXI1,
RCBTB2, DKK3, NUPR1, SEC63, PRF1, RARRES1, ABL1, IRF7, GLS, PI3, MRPS2, CYTIP, ENPP1, AUTS2, ADCY9, SERPINA3, CD8A, CES2, NEO1, CHST7, KCTD14, MT1G, P4HB, SCGB2A2, RBPMS,
EDEM1, MINDY1, CCN2, HERPUD1, MLPH, HLA-C, RBP1, ISG20, WDTC1, SFRP1, GRK5, ZDHHC6, EFHD1, OSMR, RGS10, AK4, ATP10A, DSP, PSG5, IFI44

Set: Ro-15-4513
